Gene set: clozapine-4670
Species: Homo sapiens
Database: Harmonizome dataset CMAP Signatures of Differentially Expressed Genes for Small Molecules
Set type: small molecule perturbation
Association: gene-small molecule associations by differential expression of gene following small molecule perturbation
Measurement: gene expression by microarray

Increased expression (99):
CADM4, GGA2, SIGLEC8, CACNA1D, EMC3, SLC9A8, HUWE1, ZNF343, EXOC7, TRIM29, ATP9A, EIF3F, FRS3, SNRK, KIR2DS1, PELI2, TMEFF1, TBL2, CCR7, WSB1, MST1, PI4K2A, FN1, TBX6, PCDHB3,
IL5RA, LTB4R, CNGB3, ADGB, TAOK1, ECEL1, HEMK1, SPTB, BTRC, GAB1, H4C1, GRB7, ZFHX2, ENOX1, SULT1E1, FRMD4A, THBD, AOC3, PTBP3, ATP6V0A2, SLC16A7, IGHG1, PLK3, COPG2IT1, FBXW4P1,
GYPB, SPOCK2, MYBPC3, EZH1, VASH1, INSR, TPP1, TNFRSF25, CHST4, PLAAT2, SRSF7, SIT1, ZNF444, TFEB, TBC1D2B, CEP295, CACNG4, DGKA, LIMD2, SLC6A20, LRRC15, NCR2, ZNF174, UTP14A, ARAP1,
COL10A1, SOCS3, TFAP2C, COL11A1, LILRA2, E2F4, STX7, TASL, PCNX1, OVOL2, TNFAIP2, PLXNB3, CASQ2, COL4A6, LOC440895, DST, PATZ1, LIPG, PDE10A, USF2, GGA3, GOLGA8A, RETREG1, PCDH1

Decreased expression (98):
- ABCA7 (ATP binding cassette subfamily A member 7)
- ADAM2 (ADAM metallopeptidase domain 2)
- ADGRG2 (adhesion G protein-coupled receptor G2)
- ASB13 (ankyrin repeat and SOCS box containing 13)
- BCORL1 (BCL6 corepressor like 1)
- C9orf40 (chromosome 9 open reading frame 40)
- CASP5 (caspase 5)
- CD79A (CD79a molecule)
- CDC37L1 (cell division cycle 37 like 1, HSP90 cochaperone)
- CDHR2 (cadherin related family member 2)
- CDK6 (cyclin dependent kinase 6)
- CENPO (centromere protein O)
- CLBA1 (clathrin binding box of aftiphilin containing 1)
- CLCN6 (Cl-/H+ antiporter 6)
- CRYBA2 (crystallin beta A2)
- CRYGC (crystallin gamma C)
- CYSLTR1 (cysteinyl leukotriene receptor 1)
- DDX6 (DEAD-box helicase 6)
- DDX60 (DExD/H-box helicase 60)
- DGCR11 (DiGeorge syndrome critical region gene 11)
- EDN1 (endothelin 1)
- EGLN3 (egl-9 family hypoxia inducible factor 3)
- ELOA2 (elongin A2)
- ELOVL4 (ELOVL fatty acid elongase 4)
- ELSPBP1 (epididymal sperm binding protein 1)
- EYA4 (EYA transcriptional coactivator and phosphatase 4)
- F3 (coagulation factor III, tissue factor)
- FAM186A (family with sequence similarity 186 member A)
- FGF23 (fibroblast growth factor 23)
- GAREM1 (GRB2 associated regulator of MAPK1 subtype 1)
- GNA13 (G protein subunit alpha 13)
- GNG3 (G protein subunit gamma 3)
- GPC3 (glypican 3)
- H2AC15 (H2A clustered histone 15)
- H2BC15 (H2B clustered histone 15)
- H3C3 (H3 clustered histone 3)
- HDAC11 (histone deacetylase 11)
- HOXA1 (homeobox A1)
- IFT140 (intraflagellar transport 140)
- IL12RB1 (interleukin 12 receptor subunit beta 1)
- JCAD (junctional cadherin 5 associated)
- KCNA5 (potassium voltage-gated channel subfamily A member 5)
- KCNJ2 (potassium inwardly rectifying channel subfamily J member 2)
- KDM8 (lysine demethylase 8 (putative))
- KRT34 (keratin 34)
- LY6D (lymphocyte antigen 6 family member D)
- LY96 (lymphocyte antigen 96)
- LYPLA2P1 (LYPLA2 pseudogene 1)
- MCC (MCC regulator of Wnt signaling pathway)
- MCMBP (minichromosome maintenance complex binding protein)
- MEIS1 (Meis homeobox 1)
- METTL16 (methyltransferase 16, RNA N6-adenosine)
- MGP (matrix Gla protein)
- MRPL41 (mitochondrial ribosomal protein L41)
- MYH15 (myosin heavy chain 15)
- MYOZ1 (myozenin 1)
- MYOZ3 (myozenin 3)
- NABP1 (nucleic acid binding protein 1)
- NAG18
- NOL10 (nucleolar protein 10)
- NPFFR1 (neuropeptide FF receptor 1)
- OCA2 (OCA2 melanosomal transmembrane protein)
- OLFM4 (olfactomedin 4)
- PDE6C (phosphodiesterase 6C)
- PLA2G1B (phospholipase A2 group IB)
- PLEKHF1 (pleckstrin homology and FYVE domain containing 1)
- PRSS8 (serine protease 8)
- PTK6 (protein tyrosine kinase 6)
- PTPRS (protein tyrosine phosphatase receptor type S)
- PWAR5 (Prader Willi/Angelman region RNA 5)
- ROM1 (retinal outer segment membrane protein 1)
- RUNDC3B (RUN domain containing 3B)
- SCN1B (sodium voltage-gated channel beta subunit 1)
- SEMA5A (semaphorin 5A)
- SGTA (small glutamine rich tetratricopeptide repeat co-chaperone alpha)
- SLC1A3 (solute carrier family 1 member 3)
- SLC20A2 (solute carrier family 20 member 2)
- SLC25A40 (solute carrier family 25 member 40)
- SLC5A2 (solute carrier family 5 member 2)
- SNHG3 (small nucleolar RNA host gene 3)
- SPIDR (scaffold protein involved in DNA repair)
- STEAP4 (STEAP4 metalloreductase)
- TFAP4 (transcription factor AP-4)
- TMEM53 (transmembrane protein 53)
- TNFRSF8 (TNF receptor superfamily member 8)
- TRPC5 (transient receptor potential cation channel subfamily C member 5)
- TSNAXIP1 (translin associated factor X interacting protein 1)
- WNT10B (Wnt family member 10B)
- ZBTB33 (zinc finger and BTB domain containing 33)
- ZFP30 (ZFP30 zinc finger protein)
- ZNF10 (zinc finger protein 10)
- ZNF124 (zinc finger protein 124)
- ZNF254 (zinc finger protein 254)
- ZNF428 (zinc finger protein 428)
- ZNF528 (zinc finger protein 528)
- ZNF671 (zinc finger protein 671)
- ZNF76 (zinc finger protein 76)
- ZSCAN2 (zinc finger and SCAN domain containing 2)
